Organism: Homo sapiens
Source: Harmonizome dataset Tahoe Therapeutics Tahoe 100M Perturbation Atlas
Set type: drug perturbation
Association: gene-drug perturbation associations by differential expression of gene following drug perturbation
Measurement: gene expression by RNA-seq

Increased expression (100):
- IGFBP3 (insulin like growth factor binding protein 3)
- COL6A3 (collagen type VI alpha 3 chain)
- MYH9 (myosin heavy chain 9)
- FTH1 (ferritin heavy chain 1)
- TRIO (trio Rho guanine nucleotide exchange factor)
- VEGFA (vascular endothelial growth factor A)
- SPARC (secreted protein acidic and cysteine rich)
- SERPINE1 (serpin family E member 1)
- HSP90AB1 (heat shock protein 90 alpha family class B member 1)
- ATP13A3 (ATPase 13A3)
- ERRFI1 (ERBB receptor feedback inhibitor 1)
- CADM1 (cell adhesion molecule 1)
- EEF2 (eukaryotic translation elongation factor 2)
- ARRDC3 (arrestin domain containing 3)
- SPTBN1 (spectrin beta, non-erythrocytic 1)
- NPM1 (nucleophosmin 1)
- PDE10A (phosphodiesterase 10A)
- UBR5 (ubiquitin protein ligase E3 component n-recognin 5)
- ITGB1 (integrin subunit beta 1)
- ELL2 (elongation factor for RNA polymerase II 2)
- ITGA5 (integrin subunit alpha 5)
- SPOCK1 (SPARC (osteonectin), cwcv and kazal like domains proteoglycan 1)
- FLNA (filamin A)
- PLOD2 (procollagen-lysine,2-oxoglutarate 5-dioxygenase 2)
- ADM (adrenomedullin)
- BHLHE40 (basic helix-loop-helix family member e40)
- YWHAQ (tyrosine 3-monooxygenase/tryptophan 5-monooxygenase activation protein theta)
- TMSB4X (thymosin beta 4 X-linked)
- MSN (moesin)
- PPP1R15A (protein phosphatase 1 regulatory subunit 15A)
- CTSB (cathepsin B)
- CSF1 (colony stimulating factor 1)
- APP (amyloid beta precursor protein)
- TNIP1 (TNFAIP3 interacting protein 1)
- HIVEP2 (HIVEP zinc finger 2)
- TOP2A (DNA topoisomerase II alpha)
- COL7A1 (collagen type VII alpha 1 chain)
- HSP90AA1 (heat shock protein 90 alpha family class A member 1)
- MACF1 (microtubule actin crosslinking factor 1)
- COL5A1 (collagen type V alpha 1 chain)
- PCBP2 (poly(rC) binding protein 2)
- CCNL1 (cyclin L1)
- COL4A1 (collagen type IV alpha 1 chain)
- RPS2 (ribosomal protein S2)
- RNF145 (ring finger protein 145)
- YWHAZ (tyrosine 3-monooxygenase/tryptophan 5-monooxygenase activation protein zeta)
- NFE2L1 (NFE2 like bZIP transcription factor 1)
- HSPA8 (heat shock protein family A (Hsp70) member 8)
- SFTPA2 (surfactant protein A2)
- MYO10 (myosin X)
- ACTR3 (actin related protein 3)
- TIMP3 (TIMP metallopeptidase inhibitor 3)
- PLEC (plectin)
- MAP4K4 (mitogen-activated protein kinase kinase kinase kinase 4)
- RERE (arginine-glutamic acid dipeptide repeats)
- RPL3 (ribosomal protein L3)
- PPFIBP1 (PPFIB scaffold protein 1)
- SLC16A1 (solute carrier family 16 member 1)
- CALR (calreticulin)
- QKI (QKI, KH domain containing RNA binding)
- TNS1 (tensin 1)
- RASA2 (RAS p21 protein activator 2)
- MAP1B (microtubule associated protein 1B)
- YBX1 (Y-box binding protein 1)
- HNRNPA1 (heterogeneous nuclear ribonucleoprotein A1)
- VCAN (versican)
- KLF7 (KLF transcription factor 7)
- NAV2 (neuron navigator 2)
- ZNF292 (zinc finger protein 292)
- SPAG9 (sperm associated antigen 9)
- EIF4G2 (eukaryotic translation initiation factor 4 gamma 2)
- UBA6 (ubiquitin like modifier activating enzyme 6)
- HNRNPU (heterogeneous nuclear ribonucleoprotein U)
- LAMC1 (laminin subunit gamma 1)
- JARID2 (jumonji and AT-rich interaction domain containing 2)
- SMAD3 (SMAD family member 3)
- TLN1 (talin 1)
- MKI67 (marker of proliferation Ki-67)
- ZMIZ1 (zinc finger MIZ-type containing 1)
- DNAJC5 (DnaJ heat shock protein family (Hsp40) member C5)
- KDM3A (lysine demethylase 3A)
- SDC2 (syndecan 2)
- ADAM19 (ADAM metallopeptidase domain 19)
- EPB41L2 (erythrocyte membrane protein band 4.1 like 2)
- SRRM2 (serine/arginine repetitive matrix 2)
- CD44 (CD44 molecule (IN blood group))
- ETS1 (ETS proto-oncogene 1, transcription factor)
- GNAI3 (G protein subunit alpha i3)
- SDF4 (stromal cell derived factor 4)
- FXR1 (FMR1 autosomal homolog 1)
- AXL (AXL receptor tyrosine kinase)
- TOP2B (DNA topoisomerase II beta)
- UACA (uveal autoantigen with coiled-coil domains and ankyrin repeats)
- CLIC1 (CLIC family member 1)
- CENPF (centromere protein F)
- B2M (beta-2-microglobulin)
- HNRNPR (heterogeneous nuclear ribonucleoprotein R)
- BCLAF1 (BCL2 associated transcription factor 1)
- P4HA1 (prolyl 4-hydroxylase subunit alpha 1)
- MED13L (mediator complex subunit 13L)

Decreased expression (100):
- GAPDH (glyceraldehyde-3-phosphate dehydrogenase)
- HSPA5 (heat shock protein family A (Hsp70) member 5)
- NDRG1 (N-myc downstream regulated 1)
- TGFBI (transforming growth factor beta induced)
- FN1 (fibronectin 1)
- ACTG1 (actin gamma 1)
- VIM (vimentin)
- NKAIN3 (sodium/potassium transporting ATPase interacting 3)
- CDH13 (cadherin 13)
- IER3 (immediate early response 3)
- TMSB10 (thymosin beta 10)
- EXT1 (exostosin glycosyltransferase 1)
- COL1A1 (collagen type I alpha 1 chain)
- TRPS1 (transcriptional repressor GATA binding 1)
- PSD3 (pleckstrin and Sec7 domain containing 3)
- COL1A2 (collagen type I alpha 2 chain)
- P4HB (prolyl 4-hydroxylase subunit beta)
- HMGA2 (high mobility group AT-hook 2)
- HLA-B (major histocompatibility complex, class I, B)
- S100A9 (S100 calcium binding protein A9)
- FTL (ferritin light chain)
- TMEM158 (transmembrane protein 158)
- PABPC1 (poly(A) binding protein cytoplasmic 1)
- RPL35A (ribosomal protein L35a)
- ZBTB20 (zinc finger and BTB domain containing 20)
- LOX (lysyl oxidase)
- DPYD (dihydropyrimidine dehydrogenase)
- SLC39A14 (solute carrier family 39 member 14)
- SEMA5A (semaphorin 5A)
- PDE4D (phosphodiesterase 4D)
- ZSWIM6 (zinc finger SWIM-type containing 6)
- GNB1 (G protein subunit beta 1)
- RBMS3 (RNA binding motif single stranded interacting protein 3)
- RPL8 (ribosomal protein L8)
- TPT1 (tumor protein, translationally-controlled 1)
- TRAM1 (translocation associated membrane protein 1)
- OSMR (oncostatin M receptor)
- GLIS3 (GLIS family zinc finger 3)
- F3 (coagulation factor III, tissue factor)
- IL6ST (interleukin 6 cytokine family signal transducer)
- MARCKS (myristoylated alanine rich protein kinase C substrate)
- ZFPM2 (zinc finger protein, FOG family member 2)
- RAB2A (RAB2A, member RAS oncogene family)
- LOC112694756 (uncharaterized LOC112694756)
- PDLIM5 (PDZ and LIM domain 5)
- TAPBP (TAP binding protein)
- PALLD (palladin, cytoskeletal associated protein)
- ASPH (aspartate beta-hydroxylase)
- RPS5 (ribosomal protein S5)
- SMYD3 (SET and MYND domain containing 3)
- RPLP0 (ribosomal protein lateral stalk subunit P0)
- RPS8 (ribosomal protein S8)
- RPL28 (ribosomal protein L28)
- SLC38A2 (solute carrier family 38 member 2)
- RPS11 (ribosomal protein S11)
- UGDH (UDP-glucose 6-dehydrogenase)
- SEC31A (SEC31 homolog A, COPII component)
- MAGI2 (membrane associated guanylate kinase, WW and PDZ domain containing 2)
- CXCL8 (C-X-C motif chemokine ligand 8)
- RPL34 (ribosomal protein L34)
- ALCAM (activated leukocyte cell adhesion molecule)
- SEC24D (SEC24 homolog D, COPII component)
- EGR1 (early growth response 1)
- FNDC3B (fibronectin type III domain containing 3B)
- MTDH (metadherin)
- HDLBP (high density lipoprotein binding protein)
- WASF2 (WASP family member 2)
- TPM4 (tropomyosin 4)
- FOXP1 (forkhead box P1)
- HM13 (histocompatibility minor 13)
- GOLGB1 (golgin B1)
- POSTN (periostin)
- PAPPA (pappalysin 1)
- PTGS2 (prostaglandin-endoperoxide synthase 2)
- ITGA2 (integrin subunit alpha 2)
- GBE1 (1,4-alpha-glucan branching enzyme 1)
- PXDN (peroxidasin)
- NABP1 (nucleic acid binding protein 1)
- PFKFB4 (6-phosphofructo-2-kinase/fructose-2,6-biphosphatase 4)
- RABGEF1 (RAB guanine nucleotide exchange factor 1)
- VCL (vinculin)
- NAV1 (neuron navigator 1)
- LIMS1 (LIM zinc finger domain containing 1)
- RPS15 (ribosomal protein S15)
- CD99 (CD99 molecule (Xg blood group))
- RAB1A (RAB1A, member RAS oncogene family)
- IFITM3 (interferon induced transmembrane protein 3)
- UBC (ubiquitin C)
- BBS9 (Bardet-Biedl syndrome 9)
- CNTN5 (contactin 5)
- IARS1 (isoleucyl-tRNA synthetase 1)
- SLC7A2 (solute carrier family 7 member 2)
- GNAS (GNAS complex locus)
- MAP4 (microtubule associated protein 4)
- PARP14 (poly(ADP-ribose) polymerase family member 14)
- RND3 (Rho family GTPase 3)
- RPL19 (ribosomal protein L19)
- RIGI (RNA sensor RIG-I)
- TMEM263 (transmembrane protein 263)
- COL6A1 (collagen type VI alpha 1 chain)

Gene list: Diphenhydramine_HS-578T
Diphenhydramine perturbation in HS-578T cell line (Tahoe Therapeutics)
